Gene set: L-161982
Species: Homo sapiens
Database: Enrichr library LINCS L1000 Chem Pert Consensus Sigs
Set type: genes differentially expressed after treatment with a drug or compound
Resource: https://maayanlab.cloud/sigcom-lincs/#/Download

Up-regulated or higher (246):
NCOA2, ADCY9, TACSTD2, PARP2, KRT7, LGR5, ACTC1, CCNB2, SLC25A24, CLIC5, S100A12, TPSB2, TBC1D9, MSANTD2, CDKN1C, RXRA, JCHAIN, SHB, QSOX1, ENG, SLC38A2, KLK10, FLNB, CSK, S100A7,
GJA1, USP15, NMU, PITX1, CCL5, ARFGEF1, DNAJB6, GATM, ZNF318, EPHB2, ATG3, MSLN, KRT13, PLXNC1, CTPS1, EXT1, FBXL7, HOXC6, FOLR1, LAMA5, PSMD5, MNDA, TNNC1, CA2, PMP22,
MPRIP, DHRS1, KAZN, FSD1, RBM15B, MARCKSL1, RRS1, PPP1R26, FLG, CASP10, EPN2, ID1, CDR2L, LAT2, PDZK1IP1, REG1A, HPGD, LAMP5, AUTS2, CLTB, SERPINH1, CHI3L1, ELN, CRYAB, ITFG1,
PHF10, ZNF185, SPRR1A, NCAM1, MYBL1, TPM4, LMNB2, SH3BP4, ITM2C, ERBB2, RHCG, CELSR1, ADGRL2, WNT5A, SRGN, ALDH3A2, PLCB3, RIT1, MAP7, TSPAN12, CDH6, PIEZO1, PPP2CB, HBD, BEX1,
HBB, YES1, CLDND1, NEO1, TMEM45A, CPB1, CALML3, DSG1, ID4, SPRR1B, NSMAF, CD2AP, FCER1A, SELENBP1, TMPRSS3, NXN, NDRG1, CHORDC1, CD200, HLA-DQB1, PACSIN3, PMM2, DUSP7, DACH1, APBB2,
TGM2, CAPG, IMPA2, KLK7, TEAD4, CDC42BPB, PI3, TRIM16, PRCC, CFD, SLC2A1, PAFAH1B1, ZDHHC13, PALM, AKR1B1, LDOC1, EPHA2, ARNT2, CST6, CALM3, FZD5, LYZ, ACAA2, RAB2A, NFE2L3,
PEA15, CNN3, CD320, GRB14, CD36, JUP, ADA2, LCN2, CXCL9, P3H2, STIP1, CYTIP, EPB41L4B, PPID, KRT1, KANK1, EIF5A, IL7R, DCAF10, LGALS2, DPYD, RESF1, GAB2, RNF11, CDC34,
SINHCAF, CASP1, KLK8, CNN2, KLK6, HMGN3, IDO1, MEIS2, PAIP2B, OGT, RAB25, KRT8, RIPK4, AMOTL2, PLS3, SLC25A13, CCR2, NLRP2, FGFR3, TPSAB1, TGM1, MYRF, FZD2, CA12, UBE2E1,
SLCO4A1, CYCS, MDFIC, FUT8, SLC30A1, UBP1, IPO13, STC1, SCNN1A, ZBED2, BCAM, SMAD7, FBXW2, WIPF1, PUF60, COL4A5, SUPV3L1, UBE2M, PLAC8, UGT2B17, RTN3, TYRO3, LTBP2, PPP1R3C, TPD52L1,
S100A9, WT1, SIK1, CTNND1, TLE4, RNF38, FGFR2, SLCO1B3, MYCL, CD74, PLK2, KRT15, CLIC3, ATP6V1A, ABL1, UBE3B, CXCL12, PAK1, S100A8, EVI2A, AP1M2

Down-regulated or lower (243):
CPM, PTPRN2, MT1E, RBP4, MAOA, HERC6, BBS4, SLC2A10, CIB1, PIP, IQCK, DKK1, SRPX2, THBS2, IFI27, DNAJC10, RUNX1T1, RAMP1, CYP27A1, DTNA, TSPAN1, LPP, C5AR1, ACSL6, SORBS1,
RNF167, IL1RN, MCOLN1, MYBPC1, KDSR, CTDSPL, GMDS, TFF3, CYP1A1, INSIG1, SPARCL1, NDP, CP, RELB, ACSL3, KLF9, TXNL4B, HMGCS1, SRPX, MMP11, SLC44A4, TANK, ISG20, OXA1L, TSPAN3,
HSD17B12, FN1, IL1A, BCL6, MBNL2, SREBF1, SERPINF1, G0S2, CEACAM6, IFIT1, WASL, OLFM1, HP, ATP1A2, VWA5A, NRIP3, ELOVL2, TUBB2A, SSR4, CYP3A4, COL21A1, CACNB2, CYP3A5, MAGED1, PROM1,
PTHLH, NR1H3, ISG15, A2M, PDGFA, CEACAM1, ZBTB16, SPINK1, IL17RB, MT1M, MAFB, IDI1, MAP1LC3B, HS3ST2, SERPINA3, EIF5B, S100P, PLPPR4, TFPI, NPY, SEC62, GLUL, SERPINA1, ASPN, NANS,
RUNX1, CYP26B1, PCDH17, IQGAP2, MSMB, C1QTNF3, ATP5F1E, CAMLG, SAMD4A, HSP90AA1, OXLD1, SCRG1, SELE, FKBP11, SAT1, POLR2J, MERTK, OAS1, GABRP, MT1F, AQP9, MMP9, NME5, MRPS16, LGALS4,
SCD, ABHD2, ALDH1A1, UXT, JAKMIP2, MT1X, APOD, DDIT4, MIA3, CYBA, F5, IFI6, RBM34, DRC9, CD14, RAB13, BPHL, GK, TXNIP, SLA, PPARD, DDIT3, C3AR1, COX4I1, MMP14,
OAS2, GNA11, CD59, ANXA10, HSD17B2, ENPP1, VNN1, NPIPB3, ZNF721, PCDH9, SP100, NT5E, CANT1, SDC2, FDFT1, ESD, MAP9, CYP1B1, MMP7, ALDH1A3, BACE2, IL1B, CTSK, ACTA2, NUCKS1,
ORM1, KIF3A, TNFSF10, ZNF22, ENTPD3, KLHL24, ABAT, SPARC, MX1, CCL18, TRPM4, SORD, ANO1, IFI44, EDN3, LGALS3BP, HS3ST1, MGP, ATP8B1, GUCY1A1, EFNA1, TCIM, ALDH1A2, TMEM231, FABP5,
ZNF277, TUBA1A, IFI44L, SDF2L1, E2F2, LEPROT, ANGPT2, ZIC1, NPL, SEPHS2, ASCL1, LY6H, NFAT5, LTF, OSBPL1A, TUBB2B, S100B, PLTP, TLR4, DIO2, UGDH, ADK, LGI1, NFIB, LAMC2,
DCUN1D4, KDELR3, MAGED2, ABCG1, CDKN2A, SELENOP, PDE4DIP, GPM6B, CAST, ARHGAP6, FOXC1, ETNPPL, THBS1, SLC26A2, THBS4, TREM1, ABCA1, C6
